Organism: Homo sapiens
Source: Enrichr library LINCS L1000 Chem Pert
Set type: genes differentially expressed after treatment with a drug or compound
Resource: https://clue.io/

Up-regulated or higher (17):
- DICER1 (dicer 1, ribonuclease III)
- FAIM (Fas apoptotic inhibitory molecule)
- CPM (carboxypeptidase M)
- NTRK2 (neurotrophic receptor tyrosine kinase 2)
- TRIM13 (tripartite motif containing 13)
- PPAT (phosphoribosyl pyrophosphate amidotransferase)
- PTK2B (protein tyrosine kinase 2 beta)
- IPO7 (importin 7)
- ADA (adenosine deaminase)
- HSPH1 (heat shock protein family H (Hsp110) member 1)
- IGHM (immunoglobulin heavy constant mu)
- MELK (maternal embryonic leucine zipper kinase)
- ZNF586 (zinc finger protein 586)
- HOMER2 (homer scaffold protein 2)
- LRRC15 (leucine rich repeat containing 15)
- RITA1 (RBPJ interacting and tubulin associated 1)
- ADH5 (alcohol dehydrogenase 5 (class III), chi polypeptide)

Down-regulated or lower (4):
ADM PTMA NR4A2 TNFRSF21

Gene list: CPC012 MCF7 6H-BRD-K94991378-10.0
